# Trapidil

Organism: Homo sapiens
Source: Enrichr library LINCS L1000 Chem Pert Consensus Sigs
Set type: genes differentially expressed after treatment with a drug or compound
Resource: https://maayanlab.cloud/sigcom-lincs/#/Download

Up-regulated or higher (248):
PNKP NISCH JUND CD200 MXRA7 ESR1 ZDHHC4 PNMA8A NME4 VLDLR HACD1 SERPINA3 NR1H2 GINS1 PRMT1 CEACAM1 TLK2 CEBPA MRPL57 CD177 POLR2I CASP10 MPHOSPH8 GABRP IFITM1
ECI1 RIC8A RAB20 CTSS KMO PEG10 SORBS2 NT5E HILPDA RBP1 PRPF4 MCM10 PCP4 LMNB2 TGFB1 ISL1 NT5DC2 KIF5C TAGLN APBB2 UBE2M GNPTAB KRT5 TNFSF10 UFM1
MGP MMP7 SLC1A3 DLK1 MAGED1 MED13 MRPL23 FXYD5 APOD SLC67A1 ELF3 TNIP1 GRK2 SERHL2 PPP1R13B KDM5D RNH1 CD53 BSG TLE2 UBE2S WASF1 TSPAN31 BEX4 MYO5C
NR2F2 PLAC8 RPS4Y1 MCOLN1 SLC37A4 TCF4 AXIN1 FLT3 PIP SLC26A2 PPP2R5E CD48 S100A9 SCUBE2 IFITM2 SCNN1A MSMB SERPINA5 DCK LGALS3BP LTF GPX3 CRYBG1 IGLL1 KAZN
KRT14 MYB RARRES1 AZGP1 NDUFA3 TMX4 AKAP1 CENPB AEBP1 DNTT STK10 ACTN1 INAVA EDN3 NUCB1 PRR7 KRT23 CXCL10 SLC15A2 CDCA4 GPAA1 LSM1 ZNF512B GGH SLC5A6
DPY19L4 FAM234B SNRPD2 SRC LCN2 GZMB ZNF91 SORBS3 SIRT3 LSP1 TNS3 FEZ1 ARL4A FKBP9 PYCARD G6PD RBBP8 CXCL11 GTF3A CALR POLR2L FGG CLDN3 CANT1 GNAS
PRSS8 PTN PROM1 TRAF3IP2 ZNF185 CRIP1 LAPTM4B ISYNA1 SIVA1 ITGB1BP1 APPL1 CD74 NLRP2 KRT18 CENPU QRSL1 MICALL1 NRIP1 P2RX4 POLR2J C3 FBXO34 CDC20 SKP2 HDAC9
TSPAN13 PLK1 BUD23 PCNA MYD88 ECM1 FXYD3 WNT5B RRS1 SYBU LYN SINHCAF PDGFC DCXR TUBGCP3 CLEC11A SFRP1 MAZ PIP5K1B EIF5A AZU1 BIRC5 ARHGAP17 LAIR1 SUV39H1
CTPS1 EPHX1 LSM7 LGALS1 GLT8D1 CFB USP13 KIF20A DGKZ CITED1 COG7 OLFM4 AMIGO2 RUVBL2 OPN3 SORT1 APOBEC3B TENT5C CEACAM6 TARP MTERF3 MPZL2 MFGE8 RRBP1 CST7
MAP2 KDELR1 GLRX5 GPR18 COG2 CASD1 HOXC10 NVL TCF7L1 ACSF2 COCH CLDN4 ZMIZ2 NEFH GNA11 CLIC3 S100A8 PBX3 CP GANAB SERPINF1 TUBA1A KLHDC3

Down-regulated or lower (246):
ABCC3, ABCC4, ABCC5, ABLIM1, ACKR3, ACLY, ACOT9, ACSL1, AHNAK, AKR1B10, AKR1C1, AKR1C2, ALCAM, AMDHD2, ANK2, ANO1, ANOS1, ANXA1, ANXA10, ANXA3, ANXA5, APOL1, APOLD1, ARHGAP29, ARNT2,
ARPP19, ARPP21, ASPN, BAG3, BEX3, BMP6, CA2, CARMIL1, CASP7, CAST, CAV2, CAVIN2, CBX1, CCN3, CCNL1, CCT8, CD1E, CD55, CD9, CD93, CDC42, CDH5, CDKN1A, CDR2L, CEMIP,
CHAC1, CHMP5, CLEC2B, CLEC7A, CLIP1, COLEC12, CPA3, CPE, CPS1, CR2, CREB5, CRISPLD2, CSF2RB, CSNK1A1, CXADR, CXCL14, CXCL5, CXCL8, DDX3X, DDX60, DEFB4A, DIP2C, DIPK1A, DMTF1, DNAJB2,
DOCK9, DOK5, DST, DYRK3, ECHDC3, EDNRB, EGR3, EMX2, EPS8, ERBIN, F13A1, F2RL1, F3, FABP4, FBXL12, FGFR3, FKBP5, FMO1, FNBP1L, FOXO1, FYB1, GASK1B, GBP2, GNG11, GOLM1,
GPR137B, GPR37, GRK5, GULP1, HEY1, HIGD1A, HNRNPA1, HSPA4, IFI44, IFI44L, IFI6, IGF1R, IGF2BP3, IGFBP2, IL1R1, IL33R, IMPA2, IRS1, ISG15, ITGA6, JAG1, JUP, KDM6A, KLF6, LAP3,
LMO2, LOXL2, LUC7L3, LY96, MAB21L2, MAF, MAFB, MAOA, MAP3K7CL, MAP4K4, MAPK6, MBOAT2, MBOAT7, MCL1, METAP2, MFAP3L, MFHAS1, MGAM, MGLL, MKNK2, MMP3, MORC4, MRPS2, MX1, MX2,
MYBPC1, NACC2, NAV2, NCK1, NDRG1, NECTIN3, NFATC3, NMRK1, NQO2, NRP1, NTRK2, NUP85, OGN, OLFM1, OSBPL3, OXA1L, PAEP, PALLD, PAWR, PCSK5, PDLIM4, PELO, PERP, PF4, PFKP,
PLEKHM1, PLS3, PLSCR1, PLSCR4, PNN, POU2AF1, PPIF, PROCR, PRPH, PTPRM, PUDP, PVALB, RAB21, RAB9A, RABGGTB, RCBTB2, RELB, RGS5, RPS6KA2, RTN1, RUNX3, S100A11, S100A12, SAT1, SEMA6A,
SERPINB5, SGK1, SH3BP4, SLC35G2, SLC38A2, SLC7A11, SLN, SNCA, SPATS2L, SPINK1, SPP1, SQOR, STAT1, STC1, STEAP1, SULT1C2, TAF1D, TBC1D15, TCIM, TCN1, TFPI, TGFBR2, THBD, THBS4, TIMM22,
TLR4, TM4SF1, TMBIM1, TMEM204, TNFAIP6, TNFRSF10B, TNFRSF11B, TNIK, TOB1, TUBB2A, TUBB3, TXN, TYRP1, VDAC1, VNN1, WDFY3, WIPI1, WLS, WNT5A, ZDHHC11, ZEB1
